Etoposide-188 mg/kg in Corn Oil-Rat-Spleen-3d
Rattus norvegicus, Enrichr library DrugMatrix

Set type: genes differentially expressed in rat or human cells and tissues after a compound
Resource: https://ntp.niehs.nih.gov/drugmatrix/

Up-regulated or higher (259):
Abhd8, Abi1, Abtb2, Adamtsl2, Adamtsl4, Adgre5, Adora3, Akap17a, Akap4, Aldh3a2, Alpk3, Anapc2, Ankrd13c, Ap2m1, Arhgap27, Arhgdib, Arhgef18, Arl8b, Arrb2, Asic3, Asxl1, Atp2b1, Atp5f1a, B3gnt7, Baat,
Banf1, Barhl1, Baz1b, Bcap31, Bri3, C9h2orf69, Capn15, Capn9, Cblb, Ccng1, Ccnt2, Cd53, Cd74, Cdk11bl1, Cdk19, Cdv3l1, Ceacam9, Chd3, Chst10, Churc1, Cic, Clcn1, Clec4a3, Clk4, Clta,
Clu, Cnp, Cotl1, Cp, Cxcl11, Cxcl16, Cxxc5, Cyb561a3, Cyp1a1, Cyp1b1, Cyp2c6, Dapk1, Ddx24, Ddx54, Ddx6, Dusp2, Dync1i2, Dyrk2, Ece1, Eef1b2, Eef1g, Eif3h, Etnk1, Ets1, Ewsr1,
Faap24, Fcmr, Fmnl1, Fmnl3, Foxa3, Foxm1, Foxn3, Fth1, Gatad2b, Gga3, Ghdc, Glb1, Gldc, Glod5, Glul, Gmfg, Gpha2, Gsta2, Gsta3, Hfe, Hipk3, Hmga2, Hnrnpk, Hrg, Hrk,
Ibsp, Il18, Il2rg, Inhbe, Inpp5b, Irf2bpl, Jmjd1c, Jun, Kank1, Katnbl1, Kcna2, Kiaa0930, Kmt2b, Kti12, Lage3, Laptm5, Lck, Leng9, Limd2, LOC100910973, LOC120101643, LOC641523, Lrg1, Lsm14a, Ltbp4,
Mag, Mau2, Mfge8, Mgat3, Mgp, Mllt6, Mmp2, Mrfap1, Mrps5, Msl1, Msl2, Mtus1, Muc17, Mxd4, Myo9a, Myo9b, Ndufb8, Nlgn2, Notch2, Npc2, Nptxr, Npy, Pabir1, Papss1, Pcmtd2,
Pecr, Pgk1, Pik3cd, Pip5k1c, Pkd2, Pklr, Plaat3, Plcg1, Pld2, Pnpla2, Pon2, Popdc2, Ppm1f, Ppp1ca, Ppp2cb, Ppp3r1, Ppp4r3a, Prex1, Prpsap2, Psme2, Ptcd3, Ptpn11, Ptpn18, Ptpn7, Ptprc,
Pts, Puf60, Rab24, Rai14, Rassf5, Rbis, Rbm3, Rbm39, Rere, Rfc1, Rilpl2, Ripk3, Rnase4, Rnpc3, Rpl23, Rpl29, Rpl32, Rpl35a, Rpl6, Rps20, Rps5, Rps6, Rps7-ps20, Rps8, Rrp7a,
Rsrc2, RT1-DMb, S100b, Sap30bp, Sars1, Sema6a, Septin4, Septin9, Serpini2, Sert1, Setd1a, Sh2b1, Sh3bgrl3, Shisa5, Shmt2, Slc4a1, Slc7a12, Slco2b1, Smap2, Snn, Snrpel1, Snx5, Son, Spon2, Sptbn1,
Src, Srrm2, Stap1, Stk10, Stk38, Strn4, Stx1b, Sult1a1, Sypl1, Tacr1, Tars1, Tcf4, Tcf7, Tgoln2, Tln2, Tnf, Tnfsf12, Tns1, Trim5, Trnt1, Trpm7, Txnip, Ubl3, Uhrf2, Uqcrh,
Usp2, Vegfa, Vipr1, Vps51, Wdr1, Wipf1, Zcchc7, Zfp219, Zfp36l1

Down-regulated or lower (341):
Abcb10 Abtb1 Acta2 Actl6a Aif1 Akr1a1 Akr1b1 Alad Alas2 Alox15 Anapc5 Anp32e Anxa1 Ap1s2 Apeh Apoa1 Apoe Arf5 Arl4a Asns Atad2 Atg101 Atosb Atp5mc2 Atp5mc3
Atp5pb Atp5po Atp6v1c1 Babam2 Bcas2 Bckdk Bcl2l13 Bnip3l Bola3 Bpgm C18h18orf32 C1qa C1qb C1qbp C1qc Ca2 Calm2 Calm3 Canx Ccna2 Cd36 Cd48 Cd63 Cdc25b Cdc42
Cdc45 Cdca8 Cdk1 Cdkn2c Cdr2 Cenpt Ciapin1 Ckap5 Cln6 Clns1a Cmpk1 Cmpk2 Cnot8 Cnppd1 Comt Coq3 Cox5a Cpeb4 Creg1 Csrp1 Cstb Ctbp1 Ctla2a Ctss Cuta
Cxcl12 Cyb5a Cycs Dctpp1 Dek Dhrs1 Dhrs11 Dlgap5 Dnajc9 Dnase1l3 Dohh Dusp7 Dut Eef1e1 Eif2b4 Eif2s1 Eif2s2 Eif4a1 Eln Emb Erp29 Fads1 Fam117a Fam98a Fancd2
Fbxo7 Fcgr3a Fcgrt Fcna Fech Flna Fn3k Furin Gadd45a Gars1 Gata1 Gclm Gda Ggh Gins1 Grpel1 Gtf2b Gypc H1f0 H2ax Hadh Haus4 Hbs1l Hck Hdac1
Hemgn Hipk1 Hk1 Hmbs Hmgb2 Hmox1 Hprt1 Hspa5 Hspa8 Hspe1 Idh3g Ifit1 Ifrd2 Incenp Irf7 Isca1 Itm2c Itpa Kansl1l Kansl2 Kat2b Kcnn4 Kel Khk Kifc1
Pnp Kmt5a Lamp1 Lamtor1 Lcp1 Ldha Ldhal1 Lgals3bp Lig1 LOC100912041 LOC120102456 LOC366772 Lrba Ly86 Lyz2 Mcm4 Mdc1 Mdh2 Minpp1 Mki67 Mkrn1 Mmp14 Mpp1 Mpst Mrpl17
Mrpl28 Mrps7 Mybl2 Nap1l4 Ncaph2 Ndufa5 Ndufs7 Nedd4l Nedd8 Nfe2 Npm1 Nudt21 Nup210 Nup35 Nxt1 P4hb Pck2 Pcna Pdia3 Pdia4 Pfdn1 Pfdn5 Pgam1 Pgap6 Phb2
Phospho1 Pilrb2l2 Plac8 Pnrc1 Pole4 Polr2g Pop7 Ppp1cc Ppp3ca Prc1 Prdx1 Prdx2 Prdx4 Prf1 Prg2 Prkag1 Prph Prps1 Psma2 Psma5 Psma6 Psmb10 Psmb3 Psmb7 Psmc1
Psmc2 Psmc5 Psmd5 Psmd6 Psme1 Ptpa Ptpro Pttg1ip Rack1 Rec114 Rexo2 Rfc3 RGD1561181 RGD1563521 RGD1564906 RGD1565157 Rheb Rnf10 Rnf19a Rnh1 Rpl10 Rpl10a Rpl12 Rpl39 Rps10
Rps11 Rps15 Rps17 Rps3a Rpsa Rraga Rrm1 Rsad2 RT1-Da S100a4 S100a9 Samd9 Sar1b Scn4a Sdf2l1 Sdhb Sec11a Sec22b Selenof Selenop Selenow Serp1 Sf3b2 Skap2 Slc16a1
Slc25a3 Slc3a2 Slc48a1 Slc7a7 Smox Snx3 Sod1 Sparc Spc24 Spcs3 Srd5a3 Srgn Srsf5 Ssr2 Stmn1 Stmp1 Stradb Sub1 Supt16h Swi5 Tagln2 Taldo1 Tcp1 Tfrc Timm23
Tmcc2 Tmed9 Tmem14c Tmem223 Tmem256 Tmem50a Tmem97 Top1 Tpd52l2 Tpm4 Tpt1 Trak2 Trir Tspan8 Ttyh3 Tuba1b Tubb4b Tubb5 Tyms Tyrobp Ube2b Ube2l6 Ubqln1 Ucp2 Unc119
Urah Urod Usp18 Usp5 Vps29 Wbp2 Wdr45 Xpo1 Xpo7 Ybx3 Yipf5 Ypel3 Ypel4 Ywhah Zfand6 Zmat2
